Organism: Homo sapiens
Source: Harmonizome dataset LINCS L1000 CMAP Signatures of Differentially Expressed Genes for Small Molecules
Set type: small molecule perturbation
Association: gene-small molecule associations by differential expression of gene following small molecule perturbation
Measurement: gene expression by L1000 assay

Increased expression (80):
- IGFBP5 (insulin like growth factor binding protein 5)
- PRSS16 (serine protease 16)
- CDC42EP3 (CDC42 effector protein 3)
- ADM (adrenomedullin)
- EMX2 (empty spiracles homeobox 2)
- CXCR4 (C-X-C motif chemokine receptor 4)
- MMP7 (matrix metallopeptidase 7)
- RNASE1 (ribonuclease A family member 1, pancreatic)
- PLCL1 (phospholipase C like 1 (inactive))
- HOPX (HOP homeobox)
- CYP4B1 (cytochrome P450 family 4 subfamily B member 1)
- PLCB1 (phospholipase C beta 1)
- LPAR6 (lysophosphatidic acid receptor 6)
- C3 (complement C3)
- FTH1 (ferritin heavy chain 1)
- VEGFA (vascular endothelial growth factor A)
- SCGB2A1 (secretoglobin family 2A member 1)
- FBLN1 (fibulin 1)
- TRIM2 (tripartite motif containing 2)
- CHI3L1 (chitinase 3 like 1)
- MT1E (metallothionein 1E)
- FXYD6 (FXYD domain containing ion transport regulator 6)
- DLK1 (delta like non-canonical Notch ligand 1)
- UBE2J1 (ubiquitin conjugating enzyme E2 J1)
- EZR (ezrin)
- IGHD (immunoglobulin heavy constant delta)
- TRDV3 (T cell receptor delta variable 3)
- ID4 (inhibitor of DNA binding 4)
- CD163 (CD163 molecule)
- JCHAIN (joining chain of multimeric IgA and IgM)
- CFB (complement factor B)
- SOD2 (superoxide dismutase 2)
- SELENBP1 (selenium binding protein 1)
- FOLR1 (folate receptor alpha)
- FGF9 (fibroblast growth factor 9)
- EXT1 (exostosin glycosyltransferase 1)
- ENPP2 (ectonucleotide pyrophosphatase/phosphodiesterase 2)
- MPZL2 (myelin protein zero like 2)
- TNFSF10 (TNF superfamily member 10)
- 1060P11.3
- TRD (T cell receptor delta locus)
- PEA15 (proliferation and apoptosis adaptor protein 15)
- BTG2 (BTG anti-proliferation factor 2)
- NRGN (neurogranin)
- ID1 (inhibitor of DNA binding 1)
- SPRY1 (sprouty RTK signaling antagonist 1)
- SFTPB (surfactant protein B)
- SCGB1D2 (secretoglobin family 1D member 2)
- LOC100505650
- EMP1 (epithelial membrane protein 1)
- GALNT3 (polypeptide N-acetylgalactosaminyltransferase 3)
- RSU1 (Ras suppressor protein 1)
- MAN2A1 (mannosidase alpha class 2A member 1)
- AQP1 (aquaporin 1 (Colton blood group))
- VTCN1 (V-set domain containing T cell activation inhibitor 1)
- PLIN2 (perilipin 2)
- A2M (alpha-2-macroglobulin)
- CXCL10 (C-X-C motif chemokine ligand 10)
- IGFBP7 (insulin like growth factor binding protein 7)
- WDR7 (WD repeat domain 7)
- ADAMDEC1 (ADAM like decysin 1)
- VPS72 (vacuolar protein sorting 72 homolog)
- LGALS8 (galectin 8)
- RGCC (regulator of cell cycle)
- CLU (clusterin)
- DCN (decorin)
- ST6GALNAC5 (ST6 N-acetylgalactosaminide alpha-2,6-sialyltransferase 5)
- ALOX5AP (arachidonate 5-lipoxygenase activating protein)
- ORC1 (origin recognition complex subunit 1)
- SERPING1 (serpin family G member 1)
- ARL4C (ARF like GTPase 4C)
- CXCL11 (C-X-C motif chemokine ligand 11)
- SOSTDC1 (sclerostin domain containing 1)
- VSNL1 (visinin like 1)
- TAGLN (transgelin)
- TACSTD2 (tumor associated calcium signal transducer 2)
- RRP8 (ribosomal RNA processing 8)
- RHOBTB3 (Rho related BTB domain containing 3)
- RASGRP1 (RAS guanyl releasing protein 1)
- SCN3A (sodium voltage-gated channel alpha subunit 3)

Decreased expression (24):
- ACAT2 (acetyl-CoA acetyltransferase 2)
- BASP1 (brain abundant membrane attached signal protein 1)
- CAP1 (cyclase associated actin cytoskeleton regulatory protein 1)
- CBR3 (carbonyl reductase 3)
- COL1A1 (collagen type I alpha 1 chain)
- CXCL1 (C-X-C motif chemokine ligand 1)
- CXCL8 (C-X-C motif chemokine ligand 8)
- DHRS2 (dehydrogenase/reductase 2)
- EIF5A (eukaryotic translation initiation factor 5A)
- G0S2 (G0/G1 switch 2)
- HEXIM1 (HEXIM P-TEFb complex subunit 1)
- HOXC6 (homeobox C6)
- NME4 (NME/NM23 nucleoside diphosphate kinase 4)
- PCDH9 (protocadherin 9)
- PLAC8 (placenta associated 8)
- POPDC3 (popeye domain cAMP effector 3)
- PPP2R5E (protein phosphatase 2 regulatory subunit B'epsilon)
- PTGES (prostaglandin E synthase)
- RPS11 (ribosomal protein S11)
- RPS27L (ribosomal protein S27 like)
- SET (SET nuclear proto-oncogene)
- TNFAIP3 (TNF alpha induced protein 3)
- TSPO (translocator protein)
- WWP1 (WW domain containing E3 ubiquitin protein ligase 1)

Gene list: BRD-A18202423_-666_A375_6.0_h_10.0_um
